# CPC012 VCAP 6H-k784-3131-10.0

Organism: Homo sapiens
Source: Enrichr library LINCS L1000 Chem Pert
Set type: genes differentially expressed after treatment with a drug or compound
Resource: https://clue.io/

Up-regulated or higher (46):
LGI1 OR10H2 NCR3 CDHR1 PHGDH TLCD3A CAPRIN1 PTK2B BBX CDC25B DDX18 SORBS3 CYLD DICER1 PSMA2 PCDH1 MELK ITPR1 DHTKD1 APOE POU5F1P4 CALM3 SYNGR3 BATF RBM15B
KLF3-AS1 PCGF2 GTPBP1 GRN NOTCH1 BSPRY CA12 HSPH1 PPP1R17 REG1CP SIRT3 DERA DBH KLHL21 SMC1A APBA1 ZBTB3 LAP3 DSG2 HSP90B1 EDA

Down-regulated or lower (32):
GUF1, BMAL1, PLS1, CD24, PPID, MTERF3, SMNDC1, IL16, OGT, BLOC1S1, TMCO1, DUSP7, PIK3R4, BTBD7, PLCB3, BLNK, KRT84, BAIAP3, HFE, ADAMTS8, COPB2, COL18A1, ADRA1A, CD86, ANAPC5,
AAK1, KAZALD1, HESX1, CTSE, ACO2, CCDC144A, NPAS2
